Organism: Homo sapiens
Source: CM4AI KOLF21J CRISPRi Gene Perturbation Atlas, Harmonizome

Up-regulated genes (271):
ABCB8, ADGRA1, AGTR1, AHNAK2, AKR1E2, ALS2, ANKRD34B, ANXA1, ARHGAP20, ARID1A, ARL4C, ARMC12, ARPIN, ARRDC2, ASAH2, ASB15, ASTL, ATAD1, ATP5F1E, ATP5MJ, B3GNT8, B4GALNT2, BEND7, BFSP2, BPIFB1,
BRD3, BTG4, C15orf62, C2CD4B, C8orf82, CALHM1, CALHM2, CALR3, CAPSL, CARD6, CASQ2, CATSPER3, CD1C, CD24, CD28, CD5, CD99, CDCP1, CFAP47, CHAD, CHDH, CHRNA1, CHST3, CHST4, CIROZ,
CISH, CLCF1, CLDN1, CLEC4G, COX7B2, CPA5, CRYGA, CTSS, CYB5R4, DBX2, DDC, DEPP1, DGKG, DKK3, DLX3, DNA2, DNAI2, DPP9, DRC11L, DUSP13B, EDN3, EDNRA, EIF6, ELL3, EMSY,
ENDOD1, EPHX2, ESAM, FAM124A, FAM193A, FAM237B, FAM240B, FAM240C, FAM241B, FAM90A1, FGFBP1, FGR, FMNL3, FRK, FXYD5, GAL3ST4, GAR1, GATB, GBX1, GCNT3, GDNF, GGT1, GJB1, GJB5, GMFG,
GMNC, GNG13, GNLY, GOLGA6A, GOLGA8T, GPR179, GPR61, GRAPL, GRIN1, GUCY1A2, H1-8, HBZ, HDAC1, HES4, HLA-C, HPX, HS3ST6, HSPA1L, IGFBP7, IGFL3, IL10RA, IL1A, ITGB1, ITGB3, KCNA1,
KCNJ9, KIAA1755, LACC1, LBP, LGALS2, LGALS4, LGSN, LOC107986837, LRRC19, LRRC25, LRRC43, LRRC75A, LYPD5, MAEL, MAGEB2, MAGEB3, MAGOH, MAML1, MAMLD1, MC4R, MDC1, MEIG1, METRN, METTL17, MGAT4B,
MGAT5, MGAT5B, MKX, MRPL32, MSANTD3, MSX2, MYL10, NACA2, NAPSA, NDOR1, NDUFB4, NDUFV2, NEU4, NKX6-2, NLRC3, NUCKS1, NXPE3, OAS1, OLAH, OLIG1, OLIG3, OPRK1, OPRL1, P2RX1, PAIP2,
PALM3, PATE2, PAX3, PCDHB11, PCDHGA7, PCDHGA9, PCDHGC3, PDE12, PER3, PFN4, PLA1A, PLA2G2A, PLPP4, PLVAP, POU4F1, PRDX2, PRIM2, PRM1, PSCA, PSMA5, PSMB3, PSMD1, RANBP3L, RELB, REM2,
RIN1, RLN3, RNASE8, RNF167, RNF168, RNF17, RNF181, RPL10A, RPL36A, RPS11, RPS26, RPS27L, RPS28, RS1, SAMD10, SCIN, SDR16C5, SERPINA11, SF3B1, SH2D4B, SHISA8, SHOX, SLC16A11, SLC34A1, SLC38A9,
SLC44A4, SLC51B, SLC52A1, SMLR1, SPAM1, SPDYE2B, SPHKAP, SPINK6, SPZ1, SRSF4, SSX1, SYCP1, TCN1, TEKT2, TEX13D, TEX29, TLX2, TMEM238L, TMEM253, TMEM272, TMPRSS11D, TMPRSS13, TNFSF10, TNNI1, TP53TG5,
TPPP2, TPRX1, TRPM5, TSHZ1, TTC9B, TTLL7, TULP3, UBE2F, UBE2L5, UCHL1, VBP1, VCX3B, WFDC10A, XKR3, YPEL5, YWHAE, ZDHHC7, ZNF135, ZNF391, ZNF541, ZNF597

Silenced gene: ADRM1
